# LJP005 HS578T 3H-CGP-60474-0.37

Organism: Homo sapiens
Source: Enrichr library LINCS L1000 Chem Pert
Set type: genes differentially expressed after treatment with a drug or compound
Resource: https://clue.io/

Up-regulated or higher (63):
LTA4H, KIAA0485, GOLGA8H, LAGE3, SULT1C2, CEBPA, RAD51C, DES, GOLGA8B, ROBO1, MDFIC, ADIRF, RNF43, FILIP1L, PTGIS, COLEC12, TMC5, HLA-DQA1, MGP, GUSBP3, HOOK2, NMU, PRKAR2B, COL1A2, ADH1B,
NGRN, FHL1, CAV2, CDKN2A, PFKM, SEL1L3, IFRD2, SCD, CDS1, ISYNA1, PCSK6, C6orf62, MMP7, MAP2K5, BLNK, KIF5C, DCN, TSPAN8, WASHC3, LTBP1, CFB, GPC4, SLC26A2, RUBCNL, TMT1A,
SEMA3C, SPARC, MEF2C, EIF5A, SRPX, LAMA4, XIST, C3, TNNT1, LPL, MECOM, RRAGD, PRKCI

Down-regulated or lower (155):
ID2, TGFBR3, SERTAD3, MYC, TSKU, GCH1, CCNL1, RPS4Y1, IER5, KRT19, DNAJB1, YRDC, KBTBD2, TIPARP, MAPK6, NET1, PUF60, NFKBIA, KRT6B, ADRB2, JUNB, EIF1AY, ADM, SLC20A1, NFIL3,
RBM15, HAS2, INSIG1, SERTAD2, WEE1, PTHLH, SLC38A2, FOSL2, LDLR, GADD45B, IRF1, ETS2, GEM, TSC22D2, NXT1, PTGER4, AMOTL2, RLF, CBR3, CXCL13, MAFB, KLF10, SRGN, GADD45A, ADO,
FOSL1, STC2, NXN, HOXA10, PHLDA2, ZFP36L1, MCL1, LIF, GDF15, RBM7, SERPINB2, PTX3, JMJD6, DUSP5, UPP1, CITED2, HES1, CALML3, PHLDA1, IER2, TICAM1, CHD1, KLF4, NUP62, BAMBI,
ZFP36L2, RRP8, MED17, IGLJ3, BCOR, SPHK1, STAT1, IGHD, IER3, CDCA4, TUFT1, ANPEP, DDIT4, RUNX3, SGK1, IGKV4-1, SDC4, MAT2A, HMOX1, RNF138, TFF3, CDC25A, SUV39H1, SLC33A1, PFKFB3,
DDX3Y, XBP1, EPHA2, SPATA2, HNRNPA1, SMAD7, DNAJB9, PTGS2, SIAH2, CD24, SLC2A3, CXCL8, H2AX, ATF3, GABRP, TNFAIP3, TP53BP2, RNF19B, NUP98, FASTKD5, PPP1R15A, KRT14, ARL4C, AURKA, IGHM,
TFAP2C, PPIF, YTHDF1, BHLHE40, SOCS6, NKX3-1, CDKN1B, MAFF, GTF2B, RPP38, CLP1, TACSTD2, CDKN2AIP, CEBPB, MARCKSL1, BEX4, KLF6, SLC2A1, DDX28, TGIF1, ZFP36, GATA2, BAG3, SIK1, BTG1,
KDM5D, SOX4, AZGP1, PTPRO, ZEB2
